# Berbamine_COLO 205

Organism: Homo sapiens
Source: Harmonizome dataset Tahoe Therapeutics Tahoe 100M Perturbation Atlas
Set type: drug perturbation
Association: gene-drug perturbation associations by differential expression of gene following drug perturbation
Measurement: gene expression by RNA-seq

Berbamine perturbation in COLO 205 cell line (Tahoe Therapeutics)

Increased expression (100):
CHST11, DSCAM, SRRM2, SAMD4A, LMO7, MBNL2, SPATA13, EXT1, AKAP13, MGAT5, HLA-B, EZR, EPHB2, SMAD3, CCNL1, TRIO, EPS8, N4BP2L2, SLC2A1, P4HB, MYH9, SHB, SPTBN1, SNTB1, MLPH,
FNDC3B, NFAT5, IRS2, HLA-A, COPA, MSI2, RNF213, IRF1, OAS1, LRCH1, PADI1, TUFT1, VMP1, FAT1, OAS3, SQSTM1, BCL2L1, MPRIP, SERINC5, CTBP2, SEC61A1, ANXA2, ZNF292, AFF1, ATXN1,
MYO10, EPSTI1, GPRC5A, EGLN3, GFPT1, KANSL1, ARHGEF10L, SYNE2, FOS, ABHD2, OARD1, RHOBTB3, RERE, UBAC2, MTUS1, LPCAT1, FNIP1, PPP1R15A, MAP4K4, ETNK1, EIF1, DHFR, PHF3, GNPDA1, PAN3,
SEC31A, SIPA1L2, PGK1, TOX3, STAT2, CEMIP2, EGR1, ATP2C2, TRIM25, HLA-C, LRBA, KAZN, DSCAML1, NCOR2, BCLAF1, GOLPH3L, UBAP1, CMIP, PTPN12, AHI1, MACC1, COPG1, SETD5, RBM33, KRT8

Decreased expression (100):
- HSP90B1 (heat shock protein 90 beta family member 1)
- HSPA5 (heat shock protein family A (Hsp70) member 5)
- CYP3A5 (cytochrome P450 family 3 subfamily A member 5)
- B2M (beta-2-microglobulin)
- NPSR1 (neuropeptide S receptor 1)
- IFNGR1 (interferon gamma receptor 1)
- INTS6 (integrator complex subunit 6)
- EPCAM (epithelial cell adhesion molecule)
- GAPDH (glyceraldehyde-3-phosphate dehydrogenase)
- ENO1 (enolase 1)
- ERRFI1 (ERBB receptor feedback inhibitor 1)
- PLSCR2 (phospholipid scramblase 2)
- XAF1 (XIAP associated factor 1)
- STS (steroid sulfatase)
- SCD (stearoyl-CoA desaturase)
- IFI6 (interferon alpha inducible protein 6)
- DSPP (dentin sialophosphoprotein)
- PERP (p53 apoptosis effector related to PMP22)
- IFIT3 (interferon induced protein with tetratricopeptide repeats 3)
- ACTR2 (actin related protein 2)
- ZSWIM6 (zinc finger SWIM-type containing 6)
- CLTC (clathrin heavy chain)
- FNDC3A (fibronectin type III domain containing 3A)
- POF1B (POF1B actin binding protein)
- RPS2 (ribosomal protein S2)
- STAT1 (signal transducer and activator of transcription 1)
- CALM2 (calmodulin 2)
- EFNB2 (ephrin B2)
- OAS2 (2'-5'-oligoadenylate synthetase 2)
- NCOA7 (nuclear receptor coactivator 7)
- GCLC (glutamate-cysteine ligase catalytic subunit)
- ZDHHC20 (zDHHC palmitoyltransferase 20)
- CEP350 (centrosomal protein 350)
- ASPH (aspartate beta-hydroxylase)
- LCN2 (lipocalin 2)
- SAMD9 (sterile alpha motif domain containing 9)
- P4HA1 (prolyl 4-hydroxylase subunit alpha 1)
- APOL1 (apolipoprotein L1)
- SH3GLB1 (SH3 domain containing GRB2 like, endophilin B1)
- PRELID2 (PRELI domain containing 2)
- ARL6IP1 (ARL6 interacting reticulophagy regulator 1)
- VWA8 (von Willebrand factor A domain containing 8)
- NDRG1 (N-myc downstream regulated 1)
- MUC20 (mucin 20, cell surface associated)
- LIMA1 (LIM domain and actin binding 1)
- ENOX1 (ecto-NOX disulfide-thiol exchanger 1)
- SAMD12 (sterile alpha motif domain containing 12)
- PDIA3 (protein disulfide isomerase family A member 3)
- IRF2BP2 (interferon regulatory factor 2 binding protein 2)
- PTMA (prothymosin alpha)
- SDC4 (syndecan 4)
- PTBP3 (polypyrimidine tract binding protein 3)
- AREG (amphiregulin)
- SPIDR (scaffold protein involved in DNA repair)
- MT2A (metallothionein 2A)
- KRT19 (keratin 19)
- B3GALT5 (beta-1,3-galactosyltransferase 5)
- NIPBL (NIPBL cohesin loading factor)
- UBR2 (ubiquitin protein ligase E3 component n-recognin 2)
- ZC3H13 (zinc finger CCCH-type containing 13)
- PRPF40A (pre-mRNA processing factor 40A)
- ELF3 (E74 like ETS transcription factor 3)
- RAB2A (RAB2A, member RAS oncogene family)
- S100A9 (S100 calcium binding protein A9)
- RPS6 (ribosomal protein S6)
- NCOR1 (nuclear receptor corepressor 1)
- RYBP (RING1 and YY1 binding protein)
- RSAD2 (radical S-adenosyl methionine domain containing 2)
- RPL38 (ribosomal protein L38)
- CST3 (cystatin C)
- SENP5 (SUMO specific peptidase 5)
- PAPOLA (poly(A) polymerase alpha)
- DNAJA1 (DnaJ heat shock protein family (Hsp40) member A1)
- SLC40A1 (solute carrier family 40 member 1)
- ARRDC3 (arrestin domain containing 3)
- XPO1 (exportin 1)
- MICU2 (mitochondrial calcium uptake 2)
- FTL (ferritin light chain)
- IFI27 (interferon alpha inducible protein 27)
- FMN1 (formin 1)
- HSP90AA1 (heat shock protein 90 alpha family class A member 1)
- SEC62 (SEC62 preprotein translocation factor)
- SLC16A3 (solute carrier family 16 member 3)
- SSH2 (slingshot protein phosphatase 2)
- GOLM2 (golgi membrane protein 2)
- LDHA (lactate dehydrogenase A)
- SKP1 (S-phase kinase associated protein 1)
- RPL12 (ribosomal protein L12)
- ARHGAP26 (Rho GTPase activating protein 26)
- PPP6R3 (protein phosphatase 6 regulatory subunit 3)
- FARP2 (FERM, ARH/RhoGEF and pleckstrin domain protein 2)
- TRIM56 (tripartite motif containing 56)
- SLC30A1 (solute carrier family 30 member 1)
- BNIP3L (BCL2 interacting protein 3 like)
- PPARA (peroxisome proliferator activated receptor alpha)
- PNRC1 (proline rich nuclear receptor coactivator 1)
- IER3 (immediate early response 3)
- EIF2AK2 (eukaryotic translation initiation factor 2 alpha kinase 2)
- KDM3A (lysine demethylase 3A)
- DSG2 (desmoglein 2)
